# BRD-K19916235

Organism: Homo sapiens
Source: Harmonizome dataset LINCS L1000 CMAP Chemical Perturbation Consensus Signatures
Set type: small molecule perturbation
Association: gene-small molecule associations by differential expression of gene following small molecule perturbation
Measurement: gene expression by L1000 assay

Increased expression (5):
- NR3C1 (nuclear receptor subfamily 3 group C member 1)
- DHDDS (dehydrodolichyl diphosphate synthase subunit)
- MT1X (metallothionein 1X)
- MT1E (metallothionein 1E)
- CASP10 (caspase 10)

Decreased expression (4):
- DNM1L (dynamin 1L)
- MRPS16 (mitochondrial ribosomal protein S16)
- MAMLD1 (mastermind like domain containing 1)
- STAP2 (signal transducing adaptor family member 2)
